Set: Car Trogocytosis Cooperative Killing GSE126753 1
Species: Homo sapiens
Database: Enrichr library RNAseq Automatic GEO Signatures Human
Study: GSE126753
Set type: genes differentially expressed between conditions of a GEO RNA-seq study

Up-regulated or higher (250):
FBXL6, ACTG1, CORO1B, VPS37B, VASP, DPP9, TPGS1, GPR137, SLC2A6, NELFB, INTS1, ADAMTS7, B4GALT7, RHBDF2, MARK2, ELL, RAB11B, HPCAL1, SBF1, STAT5A, TSSC4, ERF, TRIM74, IRF7, SIRT6,
FBXL19, VPS37C, PPM1F, SDF4, AKT1, CACTIN, TRAF7, LLGL1, DHX30, STK40, FGFRL1, ZNF341, REXO1, G6PD, DGKZ, CD82, KLC2, FASN, FLII, DOHH, ATXN7L2, SIPA1, ABHD17A, TCOF1, MCRIP1,
DENND1A, TPRN, PDLIM7, E4F1, RAB1B, DBN1, ZYX, SCYL1, PTGES2, RASAL3, ZNF574, CHERP, BSG, SOX13, SPTBN2, ZC3H12A, HIC1, RGS14, AP5Z1, CAPN1, SBNO2, POLRMT, ZGPAT, RNF126, IRAK1,
TRMT1, SPOUT1, TRIM28, NUBP2, UPF1, UBA1, MIDN, NACC1, PPP1R16A, TMC6, TMEM184B, SCRIB, APOBR, PCNX3, NPLOC4, VARS1, DUS1L, EHD1, PLIN3, ARHGEF1, PPP1R18, RPAP1, CIC, MAP7D1, PIAS4,
FLNA, POLR2A, SH3BGRL3, DEAF1, ARHGEF18, ANKRD13D, STRN4, NHERF2, TOR2A, LIMK1, ATP13A1, MIIP, EMC10, RNH1, ADORA2A, ANKRD52, SUPT5H, POLR2E, JUP, NT5C, UCKL1, ARMC5, LMNB2, AP1B1, CCDC88C,
PPP6R1, R3HDM4, ARFGAP1, GMPPB, HRAS, TP53I11, FBXL14, CNN2, ADAT3, AC002985.3, RTN4RL1, TELO2, SNAPC4, SETD1A, SAMD1, RELA, KLHL25, CXXC1, LYL1, MYO1D, BAHD1, BRPF1, TRIM62, SMARCA4, DPP7,
DGKQ, SEPTIN9, GIPC1, AKNA, CLIP2, MCRIP2, RBM14, ANTKMT, TNFRSF13C, ALDH16A1, ARHGDIA, CTDP1, CHMP1A, CLUH, PARP10, ZNF335, ZAP70, MED16, OGFR, RPUSD1, PHRF1, PLEKHM2, FAAP100, ATP2A3, BOP1,
LONP1, PGBD5, ZC3H18, CPSF1, TSC22D4, AP3D1, TLN1, TUBB4A, KAT2A, RAVER1, INO80E, ZNF142, CCDC107, TBC1D9B, QTRT1, CSNK1D, HCFC1, MYO1C, SRRT, ATAD3B, PRAG1, FBRS, U2AF2, ATP6V0C, RANGAP1,
CDK2AP2, MICALL1, PRR12, PISD, FAAH, RALGDS, LIMD2, NBEAL2, MIGA2, TRAF4, CAPN15, CABIN1, GPS1, NOC2L, ACTN4, MAPK12, RPTOR, SLC25A22, SASH3, NCLN, SLC9A1, GATAD2A, CYBA, RABGGTA, WIZ,
MED24, MAP1S, SCAF1, SLC52A2, INF2, NLRX1, FASTK, DDX54, PRRC2A, RPS6KA4, FBXW5, PACS1, PTBP1, ZNF414, NAPRT, MSN, IMPDH1, RNPEPL1, CTXN1, SRF, MAP3K11, MYH9, MAP3K6, LRFN4, JOSD2

Down-regulated or lower (250):
AASS, ABCB4, ABRAXAS1, AC006486.9, AC009022.1, AC090958.1, AC111200.2, ADAM9, ADAMTS6, ADGRL2, AGTPBP1, AKAP9, AMMECR1, ANAPC10, ANKRD18DP, ANKRD26, AP000949.1, AP003385.2, ARHGEF6, ARL17B, ASNS, ASS1, BBS7, BRIP1, C1orf21,
C2CD5, C4orf33, C5, C9orf72, CACNB2, CALCOCO2, CAMLG, CCDC121, CCDC66, CCDC77, CCDC82, CCN6, CCPG1, CD46, CEBPG, CENPK, CEP120, CEP192, CEP290, CEP295, CEP70, CEP83, CEP95, CFAP58, CHAC1,
CHI3L2, CLIC4, CMKLR2, CPAP, CPM, CPNE3, CPS1, CRTAC1, CRYZL1, CTH, CYP51A1, DCHS2, DDIT3, DHX32, DHX40, DIAPH2, DMC1, DRAM1, DRAM2, DYDC2, DYM, DYNC2H1, EDEM1, ELOVL2, EMP2,
ENO1P4, ENPEP, ENPP3, FAM111A, FAM161A, FBXO25, FBXO48, FCGR2A, FER, FKTN, FLT1, FMO5, FRA10AC1, FRMD5, GARS1, GCC2, GDAP1L1, GDAP2, GDPD1, GINM1, GK, GNG12, GPSM2, GUCY2C, HACE1,
HERC5, HFM1, HLTF, HOXB5, HSD17B11, IDI1, IFRD1, IGF2BP3, INHBE, INTS6L, IQCB1, KCTD3, KIZ, LAMB4, LANCL1, LARS1, LCA5, LRRC2, LUC7L2, MACC1, MATCAP2, MBOAT2, MBTD1, METTL18, MIA2,
MLLT10, MMUT, MNS1, MOSPD2, MRE11, MTHFD2, MTRF1, MYLIP, N4BP2L2, NAIP, NEDD8-MDP1, NEK7, NHLRC3, NR2C1, NSUN6, NUDT6, NUP43, OCLN, OLAH, ORC3, OXR1, PARP11, PDCD4, PDE7A, PEX1,
PKD2, PNPLA8, POT1, PPP4R4, PRIMPOL, PRKG1, PSAT1, PSIP1, PSPH, PTPN22, RAB3IP, RAB9B, RALGPS2, RARB, RAVER2, RB1CC1, REV1, RFXAP, RNF13, RNF146, RNF186, RP11-114F3.5, RP11-23E10.4, RP11-326A19.5, RP11-407P2.1,
RP11-495P10.9, RP11-500M8.7, RP11-603J24.9, RP11-728K20.1, RP11-797J4.1, RP11-811O14.1, RP3-382I10.7, RP5-916O11.3, RPL22L1, RPL32P1, RPS6KA5, RRAGB, RSL24D1, SAMD13, SBF2, SCAMP1, SDCCAG8, SENP7, SEPTIN10, SFR1, SKIC3, SLAIN1, SLC1A2, SLC25A40, SLC35A1,
SLC35E3, SLC38A2, SLC9C1, SLK, SOS2, ST13P20, STAP1, STK38, STON1, STRBP, SV2B, SWT1, TAPT1, TAS2R14, TBC1D15, TENT2, TIA1, TMEM123, TMEM67, TMLHE, TMSB4Y, TOP2B, TOPBP1, TPP2, TSEN15,
TTC21B, TUBE1, TXNIP, UBE2B, UNC5D, USP12, USP33, USP53, VAMP4, WDR11, WDR41, WDR76, WDSUB1, ZCCHC8, ZDHHC13, ZDHHC17, ZFP1, ZGRF1, ZNF22, ZNF277, ZNF280D, ZNF33B, ZNF37BP, ZNF816-ZNF321P, ZNF887P
